Organism: Homo sapiens
Source: Enrichr library HDSigDB Human 2021
Set type: gene signatures collected for Huntington's disease research
Resource: https://www.hdinhd.org/

Genes (1001):
AASS, ABAT, ABCA1, ABCB9, ABCD2, ABCD3, ABHD3, ABHD4, ACAA2, ACACB, ACADVL, ACOT11, ACOX1, ACOX2, ACP6, ACSBG1, ACSF2, ACSL3, ACSL6, ACSS1, ACSS2, ADCY2, ADCYAP1R1, ADD3, ADHFE1,
ADORA2B, ADRA1A, ADRB1, AFG1L, AGBL2, AGFG2, AGL, AGPAT3, AGPAT5, AGT, AHCYL1, AHCYL2, AIFM3, AK4, AK4P3, AKR1B10, AKR1B15, AKT2, ALCAM, ALDH1A1, ALDH1L1, ALDH4A1, ALDH5A1, ALDH6A1, ALDH7A1,
ALDH9A1, ALDOC, ALPK1, AMER2, AMOT, AMT, ANGPT1, ANGPTL1, ANGPTL4, ANK2, ANKRD29, ANTXR1, AOX1, APC2, APLN, APOE, APPL2, AQP4, AQP9, ARAP2, ARHGAP32, ARHGAP42, ARHGAP5, ARHGEF10L, ARHGEF12,
ARHGEF26, ARHGEF4, ARL6IP6, ARNT2, ARRB1, ARX, ASAP2, ASPG, ASPH, ASPNAT, ASRGL1, ASTN1, ATL2, ATP13A4, ATP13A5, ATP1A2, ATP1B2, AXL, B3GALT1, BAALC, BBOX1, BBS10, BBS2, BCAN, BCAR3,
BCL2, BCL6, BDH2, BHLHE40, BICD1, BMP7, BMPR1A, BMPR1B, BOC, BRINP3, BTBD17, C1S, C4A, C4B, C4B_2, CA2, CA8, CABLES1, CACHD1, CACNB1, CADM1, CADM2, CAMK2G, CAPN2, CAT,
CBR3, CBS, CC2D2A, CCDC141, CCDC18, CCDC80, CCDC88C, CCN1, CCND2, CD38, CD44, CD63, CDC42EP4, CDH10, CDH2, CDH20, CDH4, CDO1, CECR2, CELSR1, CENPQ, CEP85L, CFAP100, CHI3L1, CHIC1,
CHL1, CHPT1, CHRDL1, CHST1, CHST10, CHST2, CIART, CKAP5, CKB, CLCN2, CLDN10, CLIP4, CLMN, CLU, CLUH, CLYBL, CMBL, CMTM5, CMYA5, CNN3, CNTFR, COL16A1, COL4A5, COL5A3, COLGALT2,
CORO2B, CPE, CPQ, CPT1A, CRB1, CROT, CRY2, CSDC2, CSGALNACT1, CSPG5, CSRP1, CST3, CTDSPL, CTH, CTNNA2, CTNND2, CTSO, CTXND1, CXCL14, CYBRD1, CYP2D6, CYP2D7, CYP2J2, CYP4F3, CYP4V2,
CYP7B1, CYSTM1, DAAM2, DAG1, DBI, DBT, DBX2, DCHS2, DCLK1, DCLK2, DCXR, DDAH1, DDHD1, DDIT4L, DDO, DDR2, DECR1, DENND1A, DGKB, DGLUCY, DHCR7, DHRS3, DHTKD1, DIO2, DIPK1C,
DKK3, DLG5, DMD, DMP1, DNAAF9, DNAH7, DNAI1, DNER, DOCK1, DOCK7, DOK5, DPF3, DPY19L3, DRC11, DRP2, DTNA, DTX1, DYNC2H1, DZIP1, DZIP1L, ECHDC2, EDNRB, EFEMP1, EFEMP2, EFHD1,
EFR3B, EFS, EGFL6, EGFR, EGLN3, ELMO2, ELMOD3, ELOVL2, ELOVL5, EMP2, EMX2, EMX2OS, ENAH, ENHO, ENO1, ENTPD2, ENTPD6, EOGT, EPHB1, EPHX1, EPHX2, ERBB2, ETFA, ETNPPL, ETV4,
EVA1A, EVC, EXD1, EYA1, EZR, F3, FABP5, FABP5P3, FABP7, FADS1, FADS2, FAM107A, FAM163A, FAM167A, FAM171A1, FAM171B, FAM181A, FAM181B, FAM184A, FAM20A, FAM227A, FAM228A, FARP1, FAS, FAT1,
FAT3, FBLN1, FBXO2, FBXO44, FDFT1, FERMT2, FEZF2, FGD4, FGD6, FGF1, FGF2, FGFBP3, FGFR1, FGFR2, FGFR3, FGFRL1, FICD, FJX1, FKBP10, FMN2, FMO1, FMO4, FNBP1, FNDC4, FNDC5,
FOXG1, FOXO1, FOXRED2, FREM2, FRMPD1, FSTL1, FUT9, FXYD1, FZD1, FZD2, FZD7, GABBR1, GABRA2, GABRA4, GABRB1, GABRG1, GADD45G, GAN, GAS1, GASK1A, GCNT4, GDF10, GDPD2, GEM, GFAP,
GJA1, GJB2, GJB6, GLB1L, GLDC, GLI1, GLI2, GLI3, GLIS3, GLUD1, GLUD2, GLUL, GNA14, GNAO1, GNG12, GPAM, GPC4, GPC5, GPC6, GPD2, GPLD1, GPM6A, GPM6B, GPR143, GPR156,
GPR19, GPR37L1, GPRC5B, GPT, GPT2, GPX8, GRAMD1C, GRAMD2B, GRAMD4, GREB1, GRHL1, GRIA2, GRID1, GRIN2C, GRINA, GRM3, GRTP1, GSAP, GSTM1, GSTM3, GSTM5, GSTZ1, GYS1, HAPLN1, HECTD2,
HEPACAM, HEPH, HES1, HES5, HEY1, HEY2, HGF, HHATL, HHIPL1, HIBCH, HIF3A, HLF, HMGCS1, HMGN3, HOPX, HRH1, HS2ST1, HSD11B1, HSD17B6, HSD3B7, HSDL2, HSPA2, HSPB8, HTRA1, ID2,
ID3, ID4, IDH1, IDH2, IFT27, IGDCC4, IGFBP2, IGFBP5, IGSF1, IGSF11, IKZF2, IL17RD, IL33, ILDR2, INHBB, INTU, IQUB, IRAG1, ISLR, ITGA6, ITGA7, ITGAV, ITGB5, ITGB8, ITIH3,
ITM2C, ITPKB, ITPR2, ITSN1, IVD, KANK1, KCNA2, KCNC4, KCND3, KCNE5, KCNIP3, KCNJ10, KCNJ16, KCNN2, KCNN3, KCTD15, KCTD6, KIAA0319, KIAA1755, KIAA2012, KIF21A, KIFC3, KIRREL2, KLF15, KYAT3,
L3HYPDH, LAMB2, LCAT, LDHB, LDHD, LENG8, LFNG, LGI1, LGI4, LGR4, LGR6, LHFPL6, LHX2, LIFR, LIMCH1, LINS1, LIX1, LOXL3, LPAR4, LPIN1, LPIN3, LPP, LRIG1, LRP1, LRP1B,
LRP4, LRRC8A, LRRC9, LSAMP, LTBP1, LUZP2, LXN, MACF1, MAGI2, MAGI3, MALAT1, MAOB, MAP3K19, MAPK4, MAPKAPK3, MASP1, MBOAT2, MCC, MCUR1, MDK, ME1, MEGF10, MEIS2, MERTK, MFAP3L,
MFGE8, MGAT4C, MGLL, MGST1, MIAT, MID1, MID2, MIMS2, MLC1, MMD2, MMP14, MMUT, MOXD1, MR1, MRAS, MRO, MROH7, MSI1, MSI2, MSMO1, MT1X, MT2A, MT3, MTHFD1, MTMR1,
MTSS2, MTX3, MYH15, MYH6, MYO10, MYO6, MYORG, NAAA, NACC2, NADK2, NAPRT, NAT8, NAT8B, NAV2, NCAM1, NCAN, NCKAP5, NDP, NDRG2, NEAT1, NEBL, NEK6, NEK8, NEO1, NFATC4,
NFIA, NFIB, NGEF, NHSL1, NIM1K, NINL, NKAIN4, NLGN3, NLN, NME7, NOTCH1, NOTCH2, NPAS2, NPAS3, NPHP3, NPHS1, NPR2, NQO1, NR1D1, NR1H3, NR2E1, NR2F1, NRBP2, NRCAM, NRXN1,
NTM, NTRK2, NTRK3, NTSR2, NUDT12, NWD1, OAF, OAT, OLFML1, OMG, OPHN1, OPLAH, OR10AD1, OTX1, P2RY1, P4HA3, PACRG, PACSIN3, PALLD, PAMR1, PANK1, PAPLN, PAPSS2, PAQR6, PAQR7,
PAQR8, PARD3B, PARP3, PARVA, PAX6, PBX1, PBXIP1, PCDH10, PCDH17, PCDH7, PCDH9, PCDHGA3, PCDHGB7, PCDHGC3, PCDHGC5, PCSK5, PDE3A, PDE7B, PDE9A, PDGFRB, PDK2, PDK4, PDLIM3, PDLIM4, PDLIM5,
PDP2, PDZRN3, PER3, PEX11A, PFKFB2, PFKFB3, PFKM, PFKP, PGM1, PHACTR3, PHF21B, PHGDH, PHKA1, PHKB, PHKG1, PHLPP1, PHYHD1, PHYHIPL, PIGS, PIK3IP1, PIPOX, PITPNC1, PLA2G3, PLA2G5, PLA2G7,
PLAGL1, PLCD1, PLCD4, PLCH1, PLD2, PLEKHA7, PLEKHB1, PLEKHF2, PLEKHG1, PLEKHO2, PLIN5, PLOD2, PLPP3, PLSCR4, PLXNB1, PMM1, PMP2, PNISR, PNPLA7, POFUT3, POLR3H, POMT2, PON2, POU2F1, POU3F2,
POU3F3, POU3F4, PPARA, PPARGC1A, PPIL6, PPP1R1B, PPP1R3C, PPP1R3D, PPP1R3G, PPP2R2B, PPP2R5A, PRDM16, PRDM5, PRDX6, PRELP, PREX2, PRKD1, PROCA1, PRODH, PRRX1, PRSS35, PRXL2A, PSAT1, PSD2, PSPH,
PTAR1, PTCH1, PTCHD4, PTN, PTPN13, PTPN4, PTPRF, PTPRG, PTPRZ1, PTX3, PXMP2, PYGB, PYGM, RAB30, RAB34, RAB36, RAMP1, RANBP3L, RAPGEF3, RASA2, RAVER2, RBP1, RCN2, RDH10, RDH5,
RECQL5, RFTN2, RFX2, RFX3, RFX4, RGCC, RGMA, RGR, RGS20, RGS7, RHBDF1, RHOBTB3, RHOJ, RHPN2, RHPN2P1, RIC3, RIDA, RIMKLB, RLBP1, RNF180, RNF182, RNF215, RORA, RORB, RPE65,
RYR3, S100A1, S100A16, S100B, S1PR1, SALL2, SALL3, SARDH, SASH1, SAT1, SCARA3, SCD, SCG3, SCRG1, SCTR, SDC2, SDC4, SDS, SEC14L2, SELENBP1, SEMA4A, SEMA4B, SEMA5B, SEMA6D, SERHL,
SERHL2, SERPINA3, SERPINE2, SESN3, SFRP1, SFXN1, SFXN5, SGCD, SGIP1, SH3PXD2B, SHISA4, SHROOM3, SIRPA, SKIDA1, SLC12A4, SLC13A3, SLC13A5, SLC14A1, SLC15A2, SLC16A9, SLC18B1, SLC1A2, SLC1A3, SLC1A4, SLC20A1,
SLC20A2, SLC22A4, SLC25A18, SLC25A20, SLC25A33, SLC25A34, SLC25A35, SLC25A48, SLC26A6, SLC27A1, SLC2A10, SLC2A12, SLC2A4, SLC30A10, SLC35G2, SLC38A3, SLC39A11, SLC39A12, SLC39A14, SLC3A2, SLC41A1, SLC44A3, SLC48A1, SLC4A4, SLC6A1,
SLC6A11, SLC7A10, SLC7A11, SLC7A2, SLC8B1, SLCO1B1, SLCO1B3, SLCO1B7, SLCO1C1, SLITRK2, SMO, SMOX, SMPDL3A, SNCAIP, SNED1, SNTA1, SOAT1, SORBS1, SORCS2, SORL1, SOX1, SOX2, SOX21, SOX5, SOX6,
SOX9, SPACDR, SPARCL1, SPATA1, SPIRE1, SPON1, SPRY2, SREBF1, SRGAP3, SSPN, ST3GAL4, ST6GALNAC5, STAG3, STEAP2, STK17B, STON2, STOX1, STRIP2, SUOX, SYBU, SYCP2, SYNE1, SYPL2, SYT11, TCF7L1,
TCF7L2, TEAD1, TENM3, TET1, TEX9, TFAP2C, TFCP2L1, TGFB2, THBS3, THBS4, THRB, THRSP, TIMP3, TIMP4, TLCD1, TLCD5, TLR3, TM7SF2, TMEM100, TMEM161B, TMEM164, TMEM176A, TMEM184C, TMEM218, TMEM229A,
TMEM44, TMEM47, TMEM51, TMEM82, TMEM9, TMOD2, TMT1A, TNC, TNFAIP8, TNFRSF19, TNIK, TNS3, TOM1L1, TOX, TP53BP2, TPBG, TPCN1, TPD52L1, TPMT, TRAF3IP2, TRIB2, TRIL, TRIM9, TRIP6, TRPM3,
TRPS1, TSPAN12, TSPAN7, TST, TTC23, TTLL4, TTLL8, TTPA, TTYH1, TTYH3, TUBA4A, TUBB2A, TUBB2B, TULP3, UGP2, UNC5C, USP2, VANGL2, VAV3, VCAM1, VEGFA, VIM, VIT, VNN1, WASF3,
WDR17, WFS1, WIF1, WNK2, WNT7A, WNT7B, WWC1, WWTR1, YAP1, ZBTB20, ZBTB41, ZCCHC24, ZDHHC21, ZFHX4, ZFP2, ZFYVE21, ZHX3, ZIC2, ZIC5, ZNF334, ZNF423, ZNF438, ZNF462, ZNF521, ZNF641,
ZNRF3

Gene list: Top Astrocyte-Enriched Genes In Humans And Mice PMID29892006
Study: PMID:29892006
